IGF1R_knockout_151_GSE32936
Homo sapiens, Enrichr library Kinase Perturbations from GEO

Study: GSE32936
Set type: genes differentially expressed after knockdown, knockout, mutation or overexpression of the named gene
Resource: http://www.ncbi.nlm.nih.gov/geo/

Up-regulated or higher (300):
ABCA9, ABCB1, ABCB4, ABCC1, ABCC9, ABLIM3, ACTR8, ADGRE5, AGTRAP, AKIRIN2, ALKBH7, ALOX15B, ANAPC7, ANGPTL6, ANKRD52, ANKZF1, ANXA13, AP2A1, APOE, ARAP1, ARHGAP9, ASAP1, ASPN, ATP5MC1, ATP6AP2,
ATPSCKMT, B4GALT6, BAK1, BBS4, BCAP29, BNIP3L, BTF3L4, C3orf38, C5orf47, CACNB1, CAMSAP3, CAPN13, CAV3, CCBE1, CCDC127, CCDC54, CCHCR1, CCNDBP1, CD164, CD48, CDNF, CHMP1A, CISD2, CKMT2, CLEC6A,
CLIP3, CLK1, CLN5, COMMD3, COMMD5, COPB1, CORO2B, CP, CR1L, CROT, CTR9, CTTNBP2NL, CYP1B1, CYTH2, DCTPP1, DDX1, DENND2A, DHX37, DICER1, DLX2, DMAP1, DMWD, DNAJC16, DOLK, DPAGT1,
DPP3, EBI3, EDEM1, EDF1, EEF1AKMT1, ELF3, EMSY, EN1, ENDOU, ERGIC1, EVL, EXTL1, FAHD2B, FAM168A, FAM193A, FAU, FGF14, FLYWCH2, FRMPD4, GAB3, GCC2, GCNT4, GFRAL, GJA1, GLT8D1,
GNPAT, GPKOW, GPR146, GPRIN2, GPSM3, GPX1, GRSF1, GSTO1, GTF2H3, GUCY2F, HAPSTR1, HDAC1, HIF3A, HNRNPM, HNRNPU, HSD3B7, IFI30, IL17RE, IMP4, IPO5, IRAG2, IRAK3, ISLR, ITFG1, KARS1,
KCNH5, KCNN3, KLHL29, KRIT1, LAMP2, LATS2, LCA5, LEPROTL1, LHCGR, LILRB4, LIMCH1, LIPH, LRFN3, LRPAP1, LRRC4B, LSM10, LYNX1, MAP2K6, MAPK1, MAPRE3, MCL1, MCM5, MCM7, MEOX2, MGST1,
MINDY1, MKRN1, MLH1, MLLT11, MMGT1, MNT, MRC1, MRNIP, MRPL11, MRPL15, MRPL39, MRPS7, MRRF, MSL1, MTR, MYCBP, NCF1, NCF4, NDFIP2, NDRG1, NFX1, NHLH2, NME4, NUCKS1, NUDT22,
NUP43, OAS1, OSGIN1, PARM1, PCBD1, PDCD2L, PDSS1, PHKG2, PHLDA1, PIAS2, PIGR, PIK3CB, PLCE1, PLCG2, PLEKHA3, PLSCR1, POU4F2, PPP2R2D, PRKCQ, PRPF6, PRPS2, PRRT4, PSCA, PSMB3, PSMD5,
PTCD3, PTH2R, PTPN14, PTPRN2, PTPRO, PYCARD, RAB18, RAB2B, RASD2, RFC5, RHBDL1, RIOK2, RNF130, RNF186, RPA1, RPL28, RPS15, RPS17, RPS6, RPS7, RPUSD3, RSPO2, RTN1, RUFY1, SACM1L,
SCNN1G, SEMA3F, SERPINA7, SFXN5, SGCE, SHISAL2B, SIVA1, SLC12A1, SLC17A1, SLC22A24, SLC23A2, SLC25A12, SLC25A37, SLC35B1, SLC66A1, SLC67A1, SLC6A14, SLC7A11, SMG1, SNCG, SPZ1, SRP68, SRSF2, ST3GAL1, STK31,
SULT2A1, SUN2, SURF2, SYS1, TATDN3, TBC1D19, TBC1D9B, TCHP, TEX55, TGFBI, TGFBR2, TICAM1, TIPE2, TLN1, TLR7, TMC4, TMEM145, TMEM165, TMPRSS15, TMTC1, TNNT1, TPD52L1, TPP1, TRAM2, TRDMT1,
TRIAP1, TRIM7, TRIP12, TYROBP, UBE2L3, UCK2, UFSP1, UMODL1, UNC93B1, USP50, VPS45, VPS50, WDFY4, YBEY, YIPF5, ZCCHC8, ZDHHC3, ZFAND2B, ZMYM4, ZNF106, ZNF383, ZNF394, ZNF414, ZNF846, ZRANB1

Down-regulated or lower (300):
TXNDC9, FLT4, GABRQ, FHL1, TMEM116, HIGD1A, FABP7, NCBP1, ZNF24, POLE3, DPY19L2, DBI, STXBP3, TAAR6, ADCY5, UQCR11, DSTN, ADRA1D, OR52E4, MZT1, SYT9, ACAD11, SELENOK, UBE2F, MYL6,
SAR1A, CRX, ZNF710, ADGRL3, IGBP1, AHCYL1, ADM, CSNK1G2, TTC19, SUMO2, DNAJB14, PTTG1, DDO, FBXO15, RPGRIP1, ATP6V1G2, ADRB1, SEM1, POMP, IL23R, LOC728637, P3H1, AIFM1, NTAN1, PCDHB4,
NDUFA2, CHST7, PML, FGF9, GATA2, HSPB3, TAX1BP3, CCDC90B, SQLE, DECR1, CPT1A, RRAS2, CMTM5, GRIK5, KANK4, MS4A2, G0S2, FBXO36, ATG5, MAPK6, CERK, ATP5PB, NUP37, TNFRSF10A, CIDEA,
ANKRD39, MID1, SDHA, NDUFB2, ARL2BP, COMMD1, TMEM59, SLC6A11, SIRAL1, ACTA2, AGXT2, SPCS1, PAX3, SOX10, TAB2, GATAD2A, OAZ1, CX3CL1, UBQLN4, NUP35, OGDH, TSNAX, NDUFA1, LCA5L, HSBP1,
C12orf57, C1orf174, ZDHHC18, OR9A2, OR2A5, CACYBP, IER3IP1, PON3, TMEM53, TSEN34, DYNLT1, DDX60, ACOT2, DDRGK1, H2AZ1, SLC35D1, SLC35E2B, MYT1, EXTL3, CDCA2, GSN, SEPTIN8, CBX1, PAFAH1B3, PITPNB,
HNRNPAB, AKAP1, MESD, AGTPBP1, SLC46A2, CES1, FAM78B, RPL7L1, ZDHHC4, HIBADH, RIOX1, MRPL22, HDX, FEZF2, VPS13D, STMN1, TMEM106B, HDAC5, TMEM51, MAB21L2, TSLIG3C, ENTREP1, EFNB3, SESN3, GALT,
TATDN2, NAALADL1, ETFA, MRPL46, INHBA, PPFIBP2, PTGR2, XRCC6, LAPTM4A, BAAT, CIB1, CGRRF1, VMA12, TRIM26, AKAIN1, PHRF1, RPS12, SORBS1, EIF3M, FRMD8, ANKS4B, PPIA, WDR13, NEK4, C20orf141,
IRF3, NOA1, SS18, TAF1, SERPINE2, OR6S1, TBCC, RCHY1, RPL13, RNF10, ATXN2, NUBP1, TAF9, HACD1, TRIM45, CLN8, SLC25A26, GYS1, ATF7IP2, PTP4A3, HOXA11, ARL5A, GRK5, TAF1A, MTFR1,
CNOT3, IL22, HSD17B4, PDE2A, CNOT4, SLK, THAP1, ATP10A, MAPK7, CASTOR2, BAG1, LZIC, NDUFV2, ULK3, PDE4DIP, MSRA, REXO4, ERC2, BCL9L, SLC16A8, DTNBP1, SLC38A11, OR8K5, LTBP4, HSPD1,
RFX4, MPPE1, PRKCI, EXOC7, FBXO6, BOD1, KCNIP3, CPE, IL16, TMF1, FMN2, NNAT, GLYAT, CHRAC1, LRRC61, NDUFB11, ARHGAP6, LHFPL6, CPSF4, LEO1, PHKA1, CCDC198, SBSN, ATP5MJ, TNMD,
IDH2, NSMCE3, AASS, SS18L2, LARP1, CHMP3, KCNQ1, NME2, MRPS18C, MLLT1, POMGNT1, MCPH1, GLTP, HDGF, TRAPPC6A, CACNA1G, KLHL8, CHRNB3, BECN1, ZNF454, TCF25, SPON1, C9orf72, ANK1, AURKB,
SPG7, KATNIP, BTBD16, EIF1B, COX7A2L, CHURC1, GUF1, KCTD2, MRPL20, NDUFC1, PCBD2, ATP5MK, COL20A1, GPI, MOCS2, TXNRD1, PGLYRP4, AKAP12, LAMB1, ME3, RPS13, TPPP2, MT-CO1, MTG1, ATPAF2
